# AC-54-UG49_0.01uM

Organism: Homo sapiens
Source: Harmonizome dataset NIBR DRUG-seq U2OS MoA Box Gene Expression Profiles
Set type: drug perturbation
Association: gene-drug perturbation associations by differential expression of gene following drug perturbation
Measurement: gene expression by RNA-seq

Dose=0.01uM, Proadifen, Cytochrome P450 Inhibitors;Neuronal Nitric Oxide Synthase Inhibitors;Potassium Channel Blockers targeting NOS1 (Novartis, 4910)

Increased expression (3):
RPL31, TMSB10, DAD1

Link: https://pubchem.ncbi.nlm.nih.gov/compound/4910
